Organism: Homo sapiens
Source: Harmonizome dataset Carcinogenome Chemical Perturbation Carcinogenicity Signatures
Set type: small molecule perturbation
Association: gene-small molecule perturbation associations by differential expression of gene following small molecule perturbation
Measurement: gene expression by L1000 assay

Increased expression (2):
DNMT3A, CRTAP

Decreased expression (3):
G3BP1, MT1X, PSMD10

Set: CRCGN015_HEPG2_48H:H18
2-(chloromethyl)pyridine.hcl 11.05 um perturbation at 48 h in HEPG2 (Carcinogenome)
